# NNMT

Organism: Homo sapiens
Source: Harmonizome dataset LINCS L1000 CMAP CRISPR Knockout Consensus Signatures
Set type: gene perturbation
Association: gene-gene associations by differential expression of gene A following perturbation of gene B
Measurement: gene expression by L1000 assay

nicotinamide N-methyltransferase. N-methylation is one method by which drug and other xenobiotic compounds are metabolized by the liver. This gene encodes the protein responsible for this enzymatic activity which uses S-adenosyl methionine as the methyl donor. [provided by RefSeq, Jul 2008] (NCBI Entrez Gene Database, 4837)

Increased expression (250):
RPS4Y1, CRYAB, KRT14, EIF1AY, ISG20, KDM5D, HSPA1A, TUBB2A, POLR2D, FAM107A, LYN, KRT5, SIRT3, ALDH1A1, FHL1, PKP1, DCK, SLC7A11, OPHN1, GABRP, NPY, CALB1, LCK, KLF6, ABCB1,
AGT, TEX10, TFF1, RNPS1, SLC4A4, IFRD2, ARG2, CHAC1, PERP, MAP7, TRIB3, PAGE4, SERPINB5, CCN2, AOC1, BBOX1, MEN1, SLC1A1, SERPINB1, PWP1, SAT1, CEACAM5, GAL, PRUNE2, SH3TC1,
KCNJ16, LEFTY1, CLDN10, ADA, KRT6A, TCTN2, IL17RB, SPRR3, TSPAN1, KRT15, FOXG1, MUC2, CX3CL1, SPRR1B, PUF60, EGR1, KRT16, DDX3Y, RHOB, PDE4B, SPINK4, TMEM38B, LGALS4, CD52, RPL14,
ANGPT1, KLK3, H1-10, EIF3F, RUBCNL, TAF10, KHDRBS3, CXCL14, KRT6B, CRYM, SH3BGRL3, IL1R2, CSTA, EEF1D, PHLDA2, SEL1L3, GALNT14, NKX3-1, AKAP12, PI3, PDZK1IP1, HSPA2, KLK2, SERPINB2, DDIT3,
OCRL, PTBP3, RAB21, GNA13, SET, DERA, DAPK1, POSTN, YBX3, MSMB, BTF3P11, KDELR3, F3, AREG, UGT2A3, MAL, FABP7, KRT19, R3HDM4, CD2, ARPP21, FLT3, SNCA, IDO1, GTPBP8,
HRAS, WEE1, MUC5AC, CEMIP, GMDS, AMACR, F2RL1, DHDDS, ATF3, CSRP2, BIK, RPS14P3, CRABP1, SMAGP, PLA2G2A, RRAGC, PPP1R15A, ESRP1, RPS5, RPL35, GPX3, AKAP1, PDZK1, FBLN5, ELL2,
USP9Y, TUBB2B, MMP10, L1TD1, TANK, SOX9, LTF, GNAL, NUDT4, AZGP1, IER3, PSMD13, BSPRY, AKIRIN1, KLF4, FGFBP1, VILL, CEACAM1, EXOC5, GYPC, MFGE8, PHLDA1, CORO1C, CPE, SLC3A1,
ZHX2, MCOLN1, TPM2, SLC25A6, PRSS8, PDE4DIP, RASSF1, FKBP5, MRPL23, DSP, YWHAH, TOX, GLYAT, DSG3, TRIM29, NDRG1, PGAP2, DPP4, BMP2, CIAO3, CCK, CHRDL1, SCD5, CXCL5, PTN,
CYP46A1, MRPS18A, BIN1, DMTF1, RAB29, PACSIN2, EDNRB, GPM6B, UPP1, ADH5, GPX2, SMCO4, CA9, SWAP70, TNFAIP3, SLC15A2, IGFBP6, MAFF, RLN1, CAVIN3, TDRD7, SINHCAF, GABRA5, SAP18, H1-0,
SAV1, VSNL1, ZNF195, STOM, CYB561, LGMN, HLA-B, BAALC, RASGRP1, TGFBR2, SPRR2B, QRSL1, TUBD1, DCUN1D4, KLRK1, TMEM131L, TIMP4, SPRR1A, WARS1, LGR5, PSMB9, HSPB1, ITPKB, IRF6, MYBPC1

Decreased expression (248):
XIC, MAGEA3, COL4A5, ALOX5, COL5A2, DPYD, HPGD, FZD2, MAGEA12, TMEM45A, FBP1, PEG3, DMXL2, CCDC92, GSTM3, TFRC, TBC1D9B, COL5A1, TBC1D9, TNS3, SRGN, PBX1, CTSH, GALC, GREM1,
SERPINA5, ZNF217, WT1, AMIGO2, CCP110, FGFR2, USP6NL, ESR1, PRAME, NR2F1, COL15A1, ZFPM2, BACE1, IFI6, NT5E, NELL1, ELOVL5, FCGR2A, ITPRID2, CHN1, AGRN, PDGFC, PDE8A, HHEX, REEP5,
IFIT1, LEF1, CSAD, JCHAIN, DST, IRS1, CYBB, TYMS, PIEZO1, COL11A1, RTN3, OBSL1, EDNRA, DOCK10, LAMA5, WNT5A, FDX1, ALDH1A2, LAPTM4B, F13A1, HCRT, SMC1A, GUCY2C, USP32P2, ANO1,
ADGRF5, PDZRN3, KCNK3, PHTF2, CREG1, ITGAM, MYOF, MCUR1, COL3A1, SAMSN1, SLC30A1, SEMA3C, SLC20A1, NUP133, FCGR2B, NOTCH2NLA, ADAM9, CHN2, VCL, FAM13A, FJX1, DCP2, PLAT, ATXN1, NID2,
SCGB1D2, ANXA6, TMED5, EPS8, DNAJA3, DLK1, SREBF1, CLGN, SIDT2, MXRA5, ISG15, DOCK9, ACAT1, MATN2, SNAI2, GBE1, MNDA, SCPEP1, MDFIC, CCNE2, SFRP1, ICMT, LAMB1, SLC24A3, NPM3,
CHST1, DIP2C, PDGFRA, TGM2, CAV2, LAMC1, MPRIP, TPPP3, CRIP2, SFRP4, CDR2L, GABRE, EMP3, SFTPB, SEC24A, MSANTD2, ENTPD1, G6PD, CDKN1C, COMT, SLC31A2, IGFBP4, ATRN, AASDHPPT, LRP8,
ACADVL, FCER1G, STT3A, GRB7, VKORC1, LAMB2, DOCK1, PTCH1, TMEM165, LGALS3BP, INHBB, EIF5A, NXN, FGL2, OAS3, NELL2, RHOBTB3, P4HTM, DPY19L1, ANKS1A, RAI14, LY6E, SLC19A2, LOXL2, AHR,
GCLM, KRT7, CEP170, ELF4, MMP2, DDX3X, GREB1, LRP5, DMBT1, SOCS5, INPPL1, PRKCZ, PDPK1, UCP2, TMT1A, CCR1, MPDZ, CPOX, CTSK, MAGEA1, MTCL1, CYP27B1, GOLGA8A, SMARCA1, ZSCAN31,
PIKFYVE, FADS1, CDIPT, RAPSN, PRP4K, SECISBP2L, CTNNAL1, ZCCHC14, IFT57, SULT1A1, CEL, DIO2, SLC25A24, TNFAIP2, CDCA4, SEC23A, C1QB, HOPX, FLRT2, SEZ6L2, SDF4, TRIM24, PCGF2, DYNC2H1, C4BPA,
CLPX, FZD6, RIN2, COL10A1, GUSB, NR2F2, GRIA2, TGFB1, ABCC5, MS4A3, PLAAT3, CCNL2, VEGFA, VAMP7, PSMD10, SLC35F2, CDH11, SLIT2, GALNT10, CST6, CSGALNACT2, RXRA, WLS

Link: https://ncbi.nlm.nih.gov/gene/4837
